Organism: Homo sapiens
Source: Harmonizome dataset Tahoe Therapeutics Tahoe 100M Perturbation Atlas
Set type: drug perturbation
Association: gene-drug perturbation associations by differential expression of gene following drug perturbation
Measurement: gene expression by RNA-seq

Increased expression (100):
NAMPT, HSP90B1, AKAP12, ELL2, GPRC5A, EEF2, KDM2A, HIF1A, SERPINE1, HSP90AB1, NPM1, ITGA2, GOLGA4, BASP1, NPC1, FAM13A, OSMR, CXCL5, TXNRD1, RAB8B, MKI67, SPAG9, ATP13A3, SMAD3, CENPF,
ZNF292, FLNB, CD44, ITGB1, KDM3A, MYH9, SRRM2, CALR, TOP2A, ANXA1, ASPM, CANX, AKAP9, SAMD4A, KIF5B, KLF7, DCBLD2, P4HA1, RAB27B, CTNND1, XPO1, CSDE1, HNRNPA1, RB1CC1, TPM3,
HUWE1, ACTR2, ADD3, NAV2, AHR, PDIA4, CDH2, UBC, TNIP1, HSPD1, MAP1B, PPFIBP1, NUCKS1, SOD2, SMC4, OGA, NR3C1, CALM2, PJA2, TM4SF1, ESCO1, SBF2, CDCP1, BACE2, SLTM,
RUNX1, SRP54, GALNT2, MXI1, KLF6, TAF1D, CENPE, UBA6, POM121, SYNCRIP, SMG1, NCKAP1, FRMD5, UGCG, RICTOR, SPRED1, BIRC2, SS18, RLF, TPR, YEATS2, SYAP1, USP3, PABPC1, CTDSPL2

Decreased expression (100):
ITPR1, SDK1, PDE4D, CDH13, AGAP1, FN1, CAMK1D, FAM20C, TMSB10, HMGA2, VIM, NRG1, MAGI2, RABGEF1, PSD3, GRB10, DPYD, RPL35A, MTSS1, GLCCI1, MAML3, ZSWIM6, GPC6, APBB2, AADAC,
INTS6, TAS2R14, EXT1, TIMP1, FTL, MEF2A, KCNMA1, NLK, SEPTIN9, MSRB3, CUX1, SCD, EFNA5, PITPNC1, CDK14, OXR1, STC1, SYT1, RAI14, GAPDH, LRMDA, DIP2C, RPLP1, RPL31, TGFB1,
FBN1, CLMP, VCL, EFCAB13, COL7A1, DDIT3, ERN1, GNB1, GLIS3, RPS29, NDRG1, TPT1, TMEM165, CXCL8, ABTB2, GBE1, HDAC4, NPAS2, ATG7, RPL37A, EGR1, SOS1, ZNF804A, RPS19, NTN4,
FBXO11, ENO2, DIAPH2, P4HB, PRKCA, NUMB, ITGB3, CACNA2D3, HMGA1, GALNT18, GREB1L, NAV1, RPS8, NHS, TFPI2, DLG1, SERPINE2, ATXN1, ADAMTS6, MARCKS, RAB7A, RPS25, BTG1, MYC, HERC4

Gene list: Daptomycin_NCI-H1792
Daptomycin perturbation in NCI-H1792 cell line (Tahoe Therapeutics)
